Organism: Homo sapiens
Source: Enrichr library Old CMAP
Set type: genes differentially expressed after treatment with a drug or compound
Resource: http://www.broadinstitute.org/cmap/

Up-regulated or higher (100):
CD6, RBBP9, MFAP3L, SORBS2, IL1A, LLPH, SCIN, PMS2P4, HTR1A, DUSP1, SIGLEC8, SRD5A2, MCAM, RAB27B, ASMT, GJA9, DCT, BDNF, ZFHX3, FFAR3, L3MBTL1, NR2E3, TACR1, POU1F1, MTHFR,
SLN, PKNOX1, SEMA6A, PTGER1, SVEP1, DIO2, BPY2, PPP1R13B, TACSTD2, PRKAR1B, RUFY3, LOC100133321, PDLIM4, NRXN3, ADAMTS7, VPS13B, ANG, HOXD10, NFIX, UGT2B15, BMP7, EDDM3B, EDN3, PRR7, HTR1B,
CCDC170, GPATCH4, COL10A1, ABLIM1, GNA11, SLCO1B1, RNF6, SNPH, SSX3, GALR3, KLK3, CSN3, SOX10, HOXA4, FCGR2C, MUSK, GABARAPL1, RBBP4, SLC35G2, C11orf16, HRH3, PAPPA, NFKBIB, TK2, DMP1,
RIBC2, OLFM1, PDIA2, ST14, ZNF177, SEMA3C, B3GALT2, ALOX12P2, SGCD, LINC03124, PKP3, CTSF, PLEKHS1, CRABP2, SEC14L4, DDAH1, IL36RN, IRF5, SRPK3, CIITA, TJP3, CLIP4, FETUB, PAX8, MLXIP

Down-regulated or lower (100):
- SLC16A4 (solute carrier family 16 member 4)
- ALDOAP2 (ALDOA pseudogene 2)
- RAB3A (RAB3A, member RAS oncogene family)
- CNP (2',3'-cyclic nucleotide 3' phosphodiesterase)
- THBS3 (thrombospondin 3)
- TONSL (tonsoku like, DNA repair protein)
- TBXAS1 (thromboxane A synthase 1)
- GNL3LP1 (G protein nucleolar 3 like pseudogene 1)
- VPS33A (VPS33A core subunit of CORVET and HOPS complexes)
- LINC00260 (long independently transcribed non-coding RNA 260)
- THBS4 (thrombospondin 4)
- APOBEC2 (apolipoprotein B mRNA editing enzyme catalytic subunit 2)
- ADGB (androglobin)
- NOD1 (nucleotide binding oligomerization domain containing 1)
- UPP1 (uridine phosphorylase 1)
- RPS6KA6 (ribosomal protein S6 kinase A6)
- ELAVL3 (ELAV like RNA binding protein 3)
- GNRH1 (gonadotropin releasing hormone 1)
- ZNHIT2 (zinc finger HIT-type containing 2)
- NNAT (neuronatin)
- TIMM50 (translocase of inner mitochondrial membrane 50)
- CHRNB1 (cholinergic receptor nicotinic beta 1 subunit)
- STAB2 (stabilin 2)
- GPR68 (G protein-coupled receptor 68)
- ANKRD13C-DT (ANKRD13C divergent transcript)
- SPACA9 (sperm acrosome associated 9)
- LOC100287590
- FOXO4 (forkhead box O4)
- ANKRD55 (ankyrin repeat domain 55)
- PMFBP1 (polyamine modulated factor 1 binding protein 1)
- ARG1 (arginase 1)
- DUSP8 (dual specificity phosphatase 8)
- ABCC2 (ATP binding cassette subfamily C member 2)
- GZMK (granzyme K)
- IFIT1 (interferon induced protein with tetratricopeptide repeats 1)
- IBSP (integrin binding sialoprotein)
- LOC100286895 (cell division cycle 27 homolog pseudogene)
- GDAP1 (ganglioside induced differentiation associated protein 1)
- IFT70A (intraflagellar transport 70A)
- CLGN (calmegin)
- RAPGEFL1 (Rap guanine nucleotide exchange factor like 1)
- ACTR8 (actin related protein 8)
- COL19A1 (collagen type XIX alpha 1 chain)
- KANSL1L (KAT8 regulatory NSL complex subunit 1 like)
- UBE2NL (ubiquitin conjugating enzyme E2 N like (gene/pseudogene))
- SPATA2L (spermatogenesis associated 2 like)
- TNS2 (tensin 2)
- ZNF536 (zinc finger protein 536)
- NOL10 (nucleolar protein 10)
- PER3 (period circadian regulator 3)
- SLC35F5 (solute carrier family 35 member F5)
- HDAC7 (histone deacetylase 7)
- LRCH1 (leucine rich repeats and calponin homology domain containing 1)
- KIAA0319L (KIAA0319 like)
- SORBS3 (sorbin and SH3 domain containing 3)
- IGFLR1 (IGF like family receptor 1)
- TMEM53 (transmembrane protein 53)
- ZDHHC14 (zDHHC palmitoyltransferase 14)
- DDX31 (DEAD-box helicase 31)
- PIEZO1 (piezo type mechanosensitive ion channel component 1 (Er blood group))
- CELP (carboxyl ester lipase pseudogene)
- CBLIF (cobalamin binding intrinsic factor)
- VN1R1 (vomeronasal 1 receptor 1)
- GCNT2 (glucosaminyl (N-acetyl) transferase 2 (I blood group))
- LOC100131298
- REM1 (RRAD and GEM like GTPase 1)
- IFNA14 (interferon alpha 14)
- PRICKLE3 (prickle planar cell polarity protein 3)
- CFAP69 (cilia and flagella associated protein 69)
- FHL3 (four and a half LIM domains 3)
- CDHR2 (cadherin related family member 2)
- PCSK7 (proprotein convertase subtilisin/kexin type 7)
- MUC6 (mucin 6, oligomeric mucus/gel-forming (gene/pseudogene))
- PAK1 (p21 (RAC1) activated kinase 1)
- BTBD8 (BTB domain containing 8)
- SH3BGR (SH3 domain binding glutamate rich protein)
- ACP3 (acid phosphatase 3)
- EXO5 (exonuclease 5)
- VASH2 (vasohibin 2)
- ARHGEF26 (Rho guanine nucleotide exchange factor 26)
- SMR3B (submaxillary gland androgen regulated protein 3B)
- PPM1E (protein phosphatase, Mg2+/Mn2+ dependent 1E)
- SPATA20 (spermatogenesis associated 20)
- CFP (complement factor properdin)
- RBL1 (RB transcriptional corepressor like 1)
- TRPS1 (transcriptional repressor GATA binding 1)
- RIN2 (Ras and Rab interactor 2)
- POMZP3 (POM121 and ZP3 fusion)
- TMEM209 (transmembrane protein 209)
- MTSS2 (MTSS I-BAR domain containing 2)
- KCTD7 (potassium channel tetramerization domain containing 7)
- H1-5 (H1.5 linker histone, cluster member)
- CIAO3 (cytosolic iron-sulfur assembly component 3)
- ZBTB6 (zinc finger and BTB domain containing 6)
- BGLAP (bone gamma-carboxyglutamate protein)
- CLCF1 (cardiotrophin like cytokine factor 1)
- SRD5A3 (steroid 5 alpha-reductase 3)
- ZNF215 (zinc finger protein 215)
- TMEM268 (transmembrane protein 268)
- TFDP3 (transcription factor Dp family member 3)

Gene set: 3-acetylcoumarin-3044
